Organism: Homo sapiens
Source: Enrichr library RNAseq Automatic GEO Signatures Human
Set type: genes differentially expressed between conditions of a GEO RNA-seq study

Up-regulated or higher (250):
ABCB6 ABCF3 ABHD16B AC129492.1 ACAN ACKR2 ACTA2 ACTN1 ACVR2A ADAM19 ADAM28 ADAMTS17 ADAMTS6 ADGRD2 ALDH2 ANKRD37 ARHGAP1 ARHGAP31 ARHGEF16 ART5 ATG101 ATP12A ATP1B1 ATP8B4 AXIN2
B3GALT6 BAALC BCAR3 BCL6 BMP1 BMP7 BTG2 C1orf74 CCBE1 CCDC127 CCDC142 CDC50B CDH11 CDKN1A CEMIP2 CHPF CLK4 CMPK2 CNEP1R1 CPEB2 CPLX1 CRABP2 CRYBG2 CTD-2224J9.8 CXCL12
CYB5A DDIT4 DDX20 DGCR6 DOK3 DPP3P2 ECM1 EDC4 EGFR ELF3 ELMO3 ESRP2 ETFB ETV6 F2RL1 FAM174C FARP1 FBLIM1 FHL2 FHOD3 FIGNL2 FILIP1L FKRP FOXI3 FOXP3
FRMD6 GALT GAS2L1 GASK1B GID4 GNAO1 GOLGA6L3P GPN2 GPR160 GPR19 GPS2 GSN HEPH HEY1 HK1 HRH2 HSPB8 HTR1E HTRA1 IL17RD IL4R IRF1 ITGAV ITGB5 JAG1
JPH2 KALRN KCNK1 KIAA1217 KLK6 LASP1 LCMT2 LIMA1 LIMD2 LNX1 LRFN3 LYPD6B MAGED4 MAP3K15 MARVELD2 MAST4 MBOAT7 MCHR1 MDFI MED23 MEPCE METRNL MIER2 MMP11 MMP28
MMP9 MOB3C MST1 MST1L MTG2 MUC3A MYL6 MYLIP MYOCD MYORG NAALADL1 NAB2 NAGK NALF2 NDNF NOM1 OBSL1 OR2A20P PARS2 PATJ PEAR1 PGBD2 PIGG PLOD2 PMEL
PMEPA1 POFUT2 POFUT4 POLR3C PPFIBP1 PPL PPP1R10 PPP1R1A PPRC1 PRSS23 PTCHD1 PTPRN PYGO1 RARG RASL10B RBP1 RGL3 RGPD5 RNASE4 RNF144A RNF214 RNF215 RP11-345P4.6 RP11-458D21.5 RTL10
RUNDC1 S1PR3 SAFB2 SAT1 SCD5 SCUBE3 SDF2 SDHAP1 SEMA4C SEMA6A SEPTIN6 SERPINB2 SFRP1 SGSM1 SHROOM4 SLC12A9 SLC27A4 SLC2A8 SLC35A2 SLC35B2 SLC5A2 SLC6A17 SLX1A SMOC1 SNAI2
SOX9 SPATA20 SRC SRGAP3 SSC5D ST3GAL5 STAT2 SUGP1 SULT1A3 SYTL3 TAC3 TACSTD2 TAGLN TBX4 TEX2 THBS1 THY1 TICAM2 TIGD5 TIMP3 TM9SF1 TMC4 TMEM25 TMEM39A TMEM64
TMPRSS2 TNFRSF19 TNIK TNIP1 TNS3 TOB2 TOLLIP TSC22D2 TSPAN12 TSPAN2 UBE2F-SCLY VIPR2 WDR1 WIPI1 XXBAC-BPG246D15.9 ZBTB49 ZKSCAN4 ZMAT4 ZNF385A ZNF436 ZNF526 ZNF574 ZNF646 ZNF79 ZSWIM3

Down-regulated or lower (250):
PALS2, AC006014.8, ABI2, NPNT, TTC28, TFRC, PLEKHF2, DBF4, SACK1D, SMN1, PKHD1L1, FBXO25, KLF11, NSMCE4A, ZNF789, IQCJ-SCHIP1, ECT2, PABIR2, DYNC2LI1, LRRC8B, TMEM98, CDK5RAP2, ANP32E, EZR, MYEF2,
BNC1, CHCHD3, SGF29, RP11-504P24.3, SARAF, NUDCD1, GAP43, SGO2, CCDC50, H3-3B, IFT57, U2SURP, OTUD7A, USP13, R3HDM1, UBXN10, PSIP1, MBL1P, PXK, SLAIN1, ACTR6, RIMS1, TTC29, CEP290, CYP1A1,
KCTD16, DSTNP2, TMEM37, HES1, SLC34A2, ATP8A1, SAPCD2, RP11-408P14.1, CRLS1, ZNF839, RHOU, LINGO2, PKIA, ID2, STAC, CCDC85C, ARID5B, FRMD4B, SUSD2, PCDH7, RB1, SERPINB8, RAB11FIP2, NEO1, CFAP91,
DPYD, HOOK1, LSM8, TMEM231, NPR1, RP4-756H11.5, STRBP, LANCL1, KATNAL1, SMCHD1, BTRC, RFLNA, AC004754.3, AC068134.10, GMPS, ANKHD1, EIF3M, TMSB15A, IPO8, ANKS1B, RNF139, NPIPA8, PEAK1, EIF4E3, CLIC4,
ELF2, LIMS1, RP5-864K19.6, ARAP2, DGKH, STX18, KIF13B, SVIP, HIBADH, PREPL, TASOR, LEPROTL1, ANAPC4, ZNF442, MAP3K6, RP11-641D5.1, SEPTIN7, CCDC34, CDH12, CENPF, EIF5, MMP16, GNG11, ITGA6, HMGB2,
CEP131, SPCS3, NUP210, TGFBR3, ARRDC3, MTX3, TLK1, PODXL, HMGB1, UBBP4, ULK2, TCERG1, TSPAN3, RP11-327P2.7, ZNF512, DUSP12, SARS2, GTF2H2, UBE2C, UCP2, SRSF7, VPS8, FRMPD1, ADNP2, KCTD6,
SMC5, KLF9, NTM, TSHZ3, SSB, LSAMP, CYP1B1, TMEM14B, WIPF3, RNF182, FADS1, PRMT3, HMGN2, KPNA2, GLI2, MCUB, TRANK1, DYNC2H1, CKAP5, PCMTD2, CACNA2D1, AIMP1, LAMC1, RP11-196G11.1, ID4,
FAM218A, NFYB, STIMATE-MUSTN1, MAP4K5, FRAS1, RHPN2, KIRREL1, RP4-635E18.9, PIMREG, CENPV, SLC7A7, RPL17-C18orf32, SLC60A1, GLO1, RP11-618P17.4, ZNF625-ZNF20, PAQR3, ZNF738, LRRN4, ASH2L, ZNHIT6, STK26, RAD21, NUP42, ITGA3,
RP11-497H16.7, CIBAR1, ARHGAP21, CTD-2192J16.22, RCHY1, MYRF, NQO2, TSHZ2, TTBK2, RBBP6, RAB28, CD47, LAMA5, ZNF37BP, PDE10A, RUNX2, NUSAP1, FYB2, STK33, CHST9, LGR4, MIS18BP1, FGF2, RARS2, PHGDH,
PAG1, SH3GL3, SSBP2, KIF18A, GCSH, KIF21A, MFHAS1, RFXAP, TENM1, CUL1, GAS2L3, INTS8, PSMG2, CBFB, AC244489.1, BUB1B, FAM161A, MIB1, ABRAXAS1, GNAZ, MYSM1, PITX3, TBC1D3K, TARBP1, ACP1

Gene list: Progenitors Culture Simulated Microgravity GSE84582 1
Study: GSE84582
